# Up-regulated Genes In Pons Of ATXN3-KI HOM Mice GSE117605

Organism: Homo sapiens
Source: Enrichr library HDSigDB Human 2021
Set type: gene signatures collected for Huntington's disease research
Resource: https://www.hdinhd.org/

Genes (208):
ABCA8, ACADM, ACSS3, ACY3, ACYP2, ADIPOR2, ADSS1, ANGPT1, ANKRD13A, ANKUB1, ANXA11, ARL10, BCL2L14, BCL2L2, BTBD1, CADM4, CALM1, CARHSP1, CASKIN2, CCN3, CD82, CDKN1B, CETN2, CFB, CFTR,
CHDH, CHORDC1, CILP, COL8A2, CPN2, CPOX, CYB5D1, CYTH1, CYTH4, DAPK3, DBT, DENND2B, DLD, DLL1, DMRTA1, DOK1, DPF1, DPT, DR1, DUSP3, DUSP4, DYNLL2, E2F2, EBNA1BP2, EDA2R,
EHF, EIF3J, EIF4A2, ELP3, EMX1, ENC1, EOLA1, EOLA2, ETV5, FAM120C, FBXO25, FCF1, FCRL6, FGFR4, FIBIN, FKBP9, FOXO4, FRAT1, FRAT2, GALNT10, GLOD4, GNAI1, GPD1, GPR162, GREB1,
GTPBP2, GULOP, HBQ1, HMGB1, HMGCL, HNMT, HNRNPC, HNRNPCL1, HNRNPCL2, HNRNPCL4, HOXC4, HSPA1L, HSPA5, ICAM5, ID1, IL17RB, INKA2, ITGA10, ITPA, JAM3, LAPTM4A, LCTL, LIN28A, LIX1L, LSM5,
LSM8, MAOB, MC5R, MED6, MOAP1, MPP2, NCF4, NDE1, NR0B2, NSG2, NTF4, NUDT21, NUDT3, OSTC, OTUD7B, OXSR1, PAIP1, PAM, PARVG, PCOLCE2, PIP4K2C, PLA2G4A, PLA2G5, POLR2D, PPIE,
PPP1R3B, PPP1R3E, PPP3R1, PRKAR1A, PROB1, PTGER1, PTGFRN, PTK2B, PTN, PWP2, RABGEF1, RDM1, RHPN2, RHPN2P1, RIN2, RING1, RNF43, RPA1, RPL22L1, RPL30, RPL35A, RPS27, SCN2B, SDHAF4, SEBOX,
SEPTIN2, SERPINA7, SFT2D2, SKOR2, SLAMF7, SLC13A5, SLC17A7, SLC27A6, SLC45A3, SMOC1, SNRPE, SNX11, SOCS7, SPINT2, SPRYD3, SRPX, SRSF5, SRSF7, SSTR1, SSTR4, STBD1, STMN1, SYP, TBCA, TCEAL1,
THEMIS, TJP3, TMC6, TMCC3, TMEM167B, TMEM74, TMPRSS11D, TMPRSS4, TMPRSS5, TNFRSF13C, TNFSF18, TNS3, TPH2, TRAPPC3, TRPM1, TRPV4, TSPAN15, TYR, U2AF2, UBE2I, UXS1, VASH1, VAT1, VGF, WNT3,
WNT3A, YKT6, ZBTB8B, ZFYVE1, ZGPAT, ZMAT2, ZSCAN10, ZWINT

Study: GSE117605
